# BEST4

Organism: Homo sapiens
Source: CM4AI KOLF21J CRISPRi Gene Perturbation Atlas, Harmonizome

Up-regulated genes (236):
ABCA13, ACOD1, ACSM1, ADRA1D, AIPL1, AK2, AKR7A3, APBB1IP, APLP1, AQP6, ASIC4, ATF7, ATF7IP2, AVP, AWAT1, AXDND1, B4GALNT1, BAAT, BMP8B, C11orf16, C13orf46, C1orf146, C1QTNF9, C4orf17, CACNA1B,
CACNG3, CAGE1, CCDC197, CCDC92B, CCR4, CD300LF, CD48, CEACAM8, CEP295NL, CERS1, CFHR3, CHD7, CHRM1, CIMIP5, CLDN34, CLEC2B, COPS2, CSAG3, CSDC2, CSMD3, CSNK2A3, CST11, CTRB1, CTSD, CTXND1,
CXCL2, CYBRD1, CYP2A6, CYP4Z1, DAXX, DCST2, DEFB4A, DEGS2, DENND1B, DYNLRB1, EOLA1, ERAS, ERVFRD-1, ETV2, F2RL2, FAHD2B, FAM161B, FAM194C, FAM219B, FAM3D, FAM90A1, FGF4, FGFBP1, FNDC11, FNDC8,
FOXO3, FPR3, FYB2, G0S2, GALNTL5, GATA1, GCSAM, GDF9, GFRA3, GIPR, GJA3, GNG14, GNRHR, GOLGA8N, GPR22, GREP1, GSG1, H3-7, HARS1, HBB, HCRTR1, HES3, HNF1A, HSPB6, IL12B,
IL17REL, IL1R1, IL4I1, INPP5A, INTS13, IQGAP1, ITGBL1, JKAMP, KCNA7, KMT5C, LAIR1, LIPT1, LMAN1, LRRC73, LSM6, LTBP2, MAPK11, MBD4, MED8, MGAM2, MIP, MMP10, MOB2, MRC1, MS4A12,
MS4A4E, NANOS2, NAV1, NEURL3, NIF3L1, NLRP9, NUDT18, NUTM2G, OGFRL1, OLFML3, OR1L6, OR2A12, OR2AG1, OR56B2, OVCH1, OXA1L, P2RY8, PAX5, PCDHB12, PCDHB8, PCDHGC4, PDSS2, PF4V1, PIK3C2G, PKD2L1,
PKLR, PLA2G12B, PLCH2, PLXDC2, PNLIPRP1, PNMA5, POLD3, POLR1E, POTEJ, PPEF2, PPP1R12A, PRSS33, PRSS50, PSAPL1, PTX3, RAB11FIP4, RBBP5, RBM24, RBPJL, RGR, RGS7, RHBDL1, RHOH, RIN1, RIPPLY2,
SBSPON, SCIMP, SCN3A, SENP7, SFRP5, SFXN3, SH3RF2, SHOX, SIX3, SLC22A10, SLC22A7, SLC31A2, SLC44A4, SLC7A13, SMPD3, SNAP47, SNED1, SNX33, SOX2, SPATA22, SPATA31A1, SPDYE6, SREBF2, ST7, STIP1,
STOML1, SUMO4, SYF2, SYTL1, TBC1D28, TENT5C, TET3, TEX29, TH, THNSL2, TIGIT, TIMD4, TMEM132D, TMEM225B, TMEM31, TMEM88, TMEM8B, TMIGD2, TMPRSS12, TNFRSF6B, TPPP2, TRPA1, TUBB8, TXNRD1, UBQLN4,
UPK3A, VAV1, VSTM1, VSX2, WASHC1, WEE2, WFDC13, XYLT1, ZCCHC3, ZNF491, ZNF99
